# SASS6

Organism: Homo sapiens
Source: Harmonizome dataset CM4AI KOLF21J CRISPRi Gene Perturbation Atlas
Set type: gene perturbation
Association: gene-gene perturbation associations by differential expression of gene A following perturbation of gene B
Measurement: gene expression by RNA-seq

spindle assembly 6 homolog (C. elegans). SAS6 is necessary for centrosome duplication and functions during procentriole formation; SAS6 functions to ensure that each centriole seeds the formation of a single procentriole per cell cycle Strnad et al., (2007) [PubMed 17681132].[supplied by OMIM, Mar 2008] (NCBI Entrez Gene Database, 163786)

Increased expression (352):
TOX2, AMH, CCDC60, TMEM59L, USP19, USF1, IL17RC, POLM, RNF43, BORCS6, GNMT, MMUT, IL1RAP, ALDH5A1, MAN2B2, THSD7A, IL20RB, BMP6, PON1, DNASE1L1, MON1A, JAKMIP3, ZNF860, CRTC2, KRABD3,
UBXN6, SLC4A10, PCSK4, CCSAP, ANKRD49, SGCZ, ITPRID1, BHMT, CTU2, HCN4, TRMT9B, BDNF, AKIP1, ATP2C2, HDAC11, NEURL1, FBXL14, UNC93B1, TMEM212, CRLF2, TRIM68, C19orf73, BIK, IRF7, PIGZ,
SCRG1, DDX47, SLC35D3, FAM153A, PEX6, KLF11, PLCXD2, ELAVL3, CRAT, MAP3K6, TNFRSF13C, SLC5A10, CYP1B1, NPIPA8, PLSCR4, C2orf80, TRDN, CHL1, TUSC1, NPIPA1, ACTR5, LRRC66, C1R, COLQ, SLC37A2,
TAS2R10, KDM6B, NPY5R, TCL1B, CILP2, ZNF491, NIPSNAP3A, ACTG2, AKR1C2, UGT1A8, OCEL1, C1orf226, LRRC55, ZBTB47, CABS1, CCDC62, DCDC2, OSBPL7, PEX16, EGFL6, CIMAP2, LINS1, CIAO3, RAMAC, PNMA8B,
H2BC1, RCAN1, PANK4, IGFLR1, ZNF528, ACTA2, SLC2A7, LMNTD1, DOK1, RDH5, ARHGEF37, TMEM275, LRRC51, SPMIP9, ADAMTSL4-AS2, LOC122526780, SPAAR, SHISAL2A, TMEM238L, NPIPB2, H3C7, H2BC14, DEFB131B, TERB1, PLPP7,
MATCAP2, STUM, H2BC12, SPATA20, IMPG1, CLDN23, PRR19, RPH3AL, GDF15, TLR8, AKR1E2, KCNAB1, PPIL6, TGFBR3L, ACP5, TMEM236, ATP12A, CATSPERD, OLAH, PRRG3, ZNF862, BARX1, CYB5D1, CD70, TBX10,
LAMA4, LSM11, TRPA1, TBC1D9, ZBTB22, FAM107A, FBXO24, CNGA4, DLK2, GDF6, SHC4, PABPC1L2A, FOSL2, NMB, NUTM2B, SYPL2, MYO3B, DYDC2, TNXB, ESYT3, SMIM24, RARB, MCAM, WDR47, SLC6A13,
GABRR2, GABRR1, ODF1, CLDND2, RUMY3, RHPN1, FRRS1L, NACAD, GCOM1, RASL12, SUN3, SLC24A1, PRAM1, ANKRD31, MAPK15, OR13A1, PRSS54, TSPAN31, DOC2B, CAV2, AURKC, GP1BA, TFAP2E, TAS2R20, LIN7B,
LGALS14, H6PD, KCTD19, DEFB135, LDLRAD2, GLDN, C11orf42, MEIS1, SPIN2B, ADAM15, ZBTB7C, GJC3, BTG4, OR52N2, CPEB2, PAH, EIF4EBP3, CALCOCO1, PRPH, DMRTA1, EPHA10, FANK1, ITGA4, IGSF6, DOCK8,
GDPD5, VWF, PRPH2, TP63, CPXM1, UBXN10, ZNF497, IFI30, ITGA5, ATP6V1C2, DKK2, NLRP1, COL5A3, TRMT10A, TRPM1, PTCRA, WNT5B, APLP1, SIAE, MSH4, SOX30, NUP62CL, ADRA1A, TTC38, TAS2R46,
FRMPD3, INPP5E, ZBBX, PADI1, PAQR6, MT1M, SLC10A3, PIK3C2G, CYP4A22, WHAMM, CHRNB3, SLITRK4, LGALS1, ANKRD42, PRSS21, FILIP1, CLCA1, NR4A3, CLCF1, HIGD1B, DCAF5, NPW, TNFRSF10A, TAC3, ARSK,
TM7SF2, HMOX2, MAST4, DNAJC21, HAVCR2, NVL, C1orf56, P4HA3, TMEM218, ANK1, SLC2A4RG, PTPRO, EMID1, GRIA1, STEAP1, TBC1D10B, FSIP2, WDR19, GBE1, TCHP, NKAIN4, YIF1B, ATXN7, VPS37A, PRRC2B,
DDX60L, FZD4, MBNL2, SPARCL1, LDLRAP1, LETM2, LRRCC1, HERC3, FKBP6, ATP6AP1, KCTD14, MACF1, EXD2, BUB1B, LSM14B, RPGR, FBXW9, NACC2, C6orf47, CTSH, VWC2, SMARCD3, ZMAT3, SYF2, KRAS,
UBLCP1, CTNNA2, RAB30, PHF3, ANO6, CLSTN1, CENPI, ZCCHC8, THSD4, KMT5B, MBIP, CUX2, PCBP3, FKTN, PTPRG, TTYH1, ACVR2B, ICA1, DBNDD2, NDUFAF6, FRMD5, NACC1, RAB1B, ZNF445, KALRN,
GRAMD1B, RAD51B

Decreased expression (172):
NRG1, CORO7, PLAUR, LRRC20, PPM1N, NUP205, KCTD6, TTC23L, ZFYVE27, RBM15, EPDR1, ADAMTS17, GRPEL2, KLF8, CD74, GORAB, PIK3R3, SLC4A1AP, PLPBP, WDR77, ACCS, SNAP29, GABRE, LRRTM3, C5orf63,
EDEM3, TIRAP, PHYHD1, DCUN1D3, TSC22D4, APOL2, MPI, MED8, ANKRD44, CMTR2, IL6R, MFAP3L, ALG14, ALG10, ERMARD, ASAH2B, DPYS, AGPAT3, PORCN, ST8SIA2, CPE, THNSL2, TYSND1, GPR135, ZNF337,
RASAL1, GSTK1, PPP1R16A, NPIPB6, GPR157, ZNF335, SLC1A4, FAIM, NLGN3, PAN2, MAGEH1, PLA2G6, LRRN3, FAM171A2, DEPTOR, CPM, RGN, LRRC4B, MEIOC, ZCWPW1, RGS16, ZFPL1, LOC122539214, ZBTB17, GIN1,
SLC29A4, TMED8, GRK6, PRPF4, FBXL2, COMMD5, TMEM214, ASF1B, PIAS4, HACD3, RAPGEF6, FAM76B, SORBS3, SYVN1, ZNF579, ARL8A, KIF26A, NCKIPSD, FADD, DHX9, C19orf81, OSGIN2, C2orf42, ZNF35, PFKFB4,
ZNF813, PLXNA1, ZC3H3, LOXL1, PLCE1, PDE4DIP, SLC19A1, IFT38, RIMS4, NAE1, PSMC4, ILF3, AP2S1, ARL4C, CYB5R5, SLC35A4, PAQR7, DEGS1, PPAN, RPL10A, SRSF2, ATPAF1, CCDC107, MLLT1, BPNT1,
RAB40C, TOR1AIP1, SLC35A1, PSRC1, WDR76, GKAP1, AMFR, NSMCE3, MICOS13, IFITM1, CTBP2, RPL7A, OGT, RNASEH2B, ATP5F1C, FRA10AC1, ARF4, FNBP1L, ATP6V1G1, TMTC2, DNM1, NUDCD2, TOB2, SIKE1, C11orf68,
ACBD3, RPL17, TMEM160, DYNC1LI1, DSG2, RCBTB1, IRGQ, CTNNB1, IDH1, ZNF418, DDX59, SNRPE, NR1D2, HMGN3, TAF7, NPIPB5, APH1B, GRM4, TACC1, COG3, CCPG1, ZRANB2
